# equilin-5620

Organism: Homo sapiens
Source: Harmonizome dataset CMAP Signatures of Differentially Expressed Genes for Small Molecules
Set type: small molecule perturbation
Association: gene-small molecule associations by differential expression of gene following small molecule perturbation
Measurement: gene expression by microarray

Increased expression (94):
TUBA4B, EGR3, MRAS, TLR2, B3GNT4, PHLDA1, FSTL3, ZNF639, MAFF, AGAP2, TRAK1, DVL3, TSPAN7, CACYBP, INSIG1, CNOT2, RFPL1S, MAP3K19, INSR, SVEP1, RAB3B, MMP25, NAB2, IL23A, CBLIF,
AREG, ADAM12, CDC14B, EPB41L4B, FCMR, ASPH, TAGLN3, EDN1, KIF13A, SLC24A1, CD70, DUOX2, TAC3, PLAGL2, CCNJL, NDST1, RPL7, XPNPEP1, TMEM209, PSG3, RAB40C, NPHP1, PMAIP1, FBXO41, SH3BP2,
PTPRE, DEPDC5, MAP3K8, POLL, SGCD, CEP295, VEGFA, SFTPD, SLC49A3, ICOSLG, EGFR, CDC42EP1, HOXC5, THTPA, RERE, NOVA2, LENEP, TMPRSS4, OR2H2, KSR1, HLF, ITGB8, SLC7A11, LIMCH1, MUC5AC,
ALDH6A1, CD1A, DYRK3, ITPR1, DPF1, TPMT, GRM4, PFKFB2, RDH16, TGFB2, ACOX2, PRKCB, PLA2G1B, FHIT, PDHA2, DCTN1, MAN1A2, DGKQ, MYBL1

Decreased expression (96):
FER, KMT5A, ODAD2, CLGN, DSPP, SNTA1, VIM, NFKBIL1, GRTP1, NEUROD1, GMPR, H3C6, NKX3-2, CPNE7, SLC34A2, P2RY6, ZNF804A, BMP4, APBB3, DEAF1, PRR15L, FGF16, GDAP1, EFNA3, SSTR4,
PLEKHO2, LIN7A, A1CF, GCNT2, LY6D, CAMK4, TAF15, SSTR5, ZNF37BP, LEFTY1, SOX12, FLJ21369, FAM204A, ZNF747, ALDH1A3, VIPR1, ALPK1, GRB7, SLC22A14, CHRNB2, A4GALT, KRT24, GPRIN2, LONRF3, HTR1E,
ZNF141, SULT4A1, CBX8, CYP1A1, H1-3, SPAG4, PODNL1, SEMA4A, SLIT2, GJA1, S100A9, ATAT1, SAMD9, RNF2, LZTS3, SYNC, ZNF205, N4BP3, LLPH, GRPR, REM1, PYHIN1, SAG, CSF1R, PTGER2,
FAM184A, RHOBTB2, S100A7, CLEC4E, TCP10L3, TSC22D4, ZNF750, INPP5E, EPN1, PRB3, TBC1D19, VPS37A, HMHB1, EXO5, CCDC134, AHNAK2, SLC67A1-AS, CLSTN2, TMEM8B, RASSF8, LRRC23
